Organism: Homo sapiens
Source: Harmonizome dataset NIBR DRUG-seq U2OS MoA Box Gene Expression Profiles
Set type: drug perturbation
Association: gene-drug perturbation associations by differential expression of gene following drug perturbation
Measurement: gene expression by RNA-seq

Increased expression (2):
RPS29, MYL2

Decreased expression (18):
- TIMM23 (translocase of inner mitochondrial membrane 23)
- ALDH9A1 (aldehyde dehydrogenase 9 family member A1)
- CRADD (CARD and death domain containing adaptor protein)
- NOL9 (nucleolar protein 9)
- ITM2C (integral membrane protein 2C)
- RAB5IF (RAB5 interacting factor)
- DHRS2 (dehydrogenase/reductase 2)
- SNX11 (sorting nexin 11)
- XPC (XPC complex subunit, DNA damage recognition and repair factor)
- CMSS1 (cms1 ribosomal small subunit homolog)
- CCNJL (cyclin J like)
- RAVER1 (ribonucleoprotein, PTB binding 1)
- PRR5 (proline rich 5)
- TACC1 (transforming acidic coiled-coil containing protein 1)
- MGME1 (mitochondrial genome maintenance exonuclease 1)
- NOL6 (nucleolar protein 6)
- RPL32 (ribosomal protein L32)
- SAMD4A (sterile alpha motif domain containing 4A)

Gene set: BC-61-BE07_0.01uM
Dose=0.01uM, Dithiipin-1,1,4,4-tetroxide analogue 7, Galanin GAL1 Antagonists targeting GALR1 (Novartis, 9947811)
Link: https://pubchem.ncbi.nlm.nih.gov/compound/9947811
